Gene set: CPC006 HA1E 6H-bay 11-7821-10.0
Species: Homo sapiens
Database: Enrichr library LINCS L1000 Chem Pert
Set type: genes differentially expressed after treatment with a drug or compound
Resource: https://clue.io/

Up-regulated or higher (96):
- ADH5 (alcohol dehydrogenase 5 (class III), chi polypeptide)
- AKAP8L (A-kinase anchoring protein 8 like)
- AKAP9 (A-kinase anchoring protein 9)
- ALG8 (ALG8 alpha-1,3-glucosyltransferase)
- AP2S1 (adaptor related protein complex 2 subunit sigma 1)
- APOE (apolipoprotein E)
- AQP1 (aquaporin 1 (Colton blood group))
- ARHGAP19 (Rho GTPase activating protein 19)
- ARHGAP33 (Rho GTPase activating protein 33)
- ARHGAP35 (Rho GTPase activating protein 35)
- ARL6IP1 (ARL6 interacting reticulophagy regulator 1)
- ASMTL (acetylserotonin O-methyltransferase like)
- ATP5F1D (ATP synthase F1 subunit delta)
- AURKA (aurora kinase A)
- BSPRY (B-box and SPRY domain containing)
- C5 (complement C5)
- CA4 (carbonic anhydrase 4)
- CCR9 (C-C motif chemokine receptor 9)
- CD44 (CD44 molecule (IN blood group))
- CDC40 (cell division cycle 40)
- CDH3 (cadherin 3)
- CEP72 (centrosomal protein 72)
- CEP76 (centrosomal protein 76)
- CFH (complement factor H)
- CPD (carboxypeptidase D)
- CTF1 (cardiotrophin 1)
- DICER1 (dicer 1, ribonuclease III)
- DLGAP2 (DLG associated protein 2)
- DPF2 (double PHD fingers 2)
- DSG2 (desmoglein 2)
- DTNA (dystrobrevin alpha)
- DTNB (dystrobrevin beta)
- EGFR (epidermal growth factor receptor)
- EN1 (engrailed homeobox 1)
- EPHA3 (EPH receptor A3)
- EPS8 (EGFR pathway substrate 8, signaling adaptor)
- FAM149B1 (family with sequence similarity 149 member B1)
- FOXC2 (forkhead box C2)
- FPGS (folylpolyglutamate synthase)
- GJB3 (gap junction protein beta 3)
- GPR22 (G protein-coupled receptor 22)
- GTF3C2 (general transcription factor IIIC subunit 2)
- GYS1 (glycogen synthase 1)
- HAVCR1 (hepatitis A virus cellular receptor 1)
- HDAC6 (histone deacetylase 6)
- HEMK1 (HemK methyltransferase 1, mitochondrial release factors N(5)-glutamine)
- HHLA1 (HHLA1 neighbor of OC90)
- HNF4G (hepatocyte nuclear factor 4 gamma)
- HNRNPA3 (heterogeneous nuclear ribonucleoprotein A3)
- HSP90B1 (heat shock protein 90 beta family member 1)
- HSPH1 (heat shock protein family H (Hsp110) member 1)
- IGHM (immunoglobulin heavy constant mu)
- IMPG1 (interphotoreceptor matrix proteoglycan 1)
- INO80B (INO80 complex subunit B)
- ITGA7 (integrin subunit alpha 7)
- ITGB3 (integrin subunit beta 3)
- JAK3 (Janus kinase 3)
- JUN (Jun proto-oncogene, AP-1 transcription factor subunit)
- KNL1 (kinetochore scaffold 1)
- LAMA2 (laminin subunit alpha 2)
- LAP3 (leucine aminopeptidase 3)
- LINC01565 (long independently transcribed non-coding RNA 1565)
- MDN1 (midasin AAA ATPase 1)
- MELK (maternal embryonic leucine zipper kinase)
- NPTN (neuroplastin)
- NR2F6 (nuclear receptor subfamily 2 group F member 6)
- NREP (neuronal regeneration related protein)
- OSBPL7 (oxysterol binding protein like 7)
- PCLAF (PCNA clamp associated factor)
- PHGDH (phosphoglycerate dehydrogenase)
- PLCE1 (phospholipase C epsilon 1)
- PLXDC1 (plexin domain containing 1)
- PLXNA1 (plexin A1)
- PLXNB2 (plexin B2)
- PMPCA (peptidase, mitochondrial processing subunit alpha)
- PNLIPRP2 (pancreatic lipase related protein 2 (gene/pseudogene))
- POLD4 (DNA polymerase delta 4, accessory subunit)
- PPP1R12B (protein phosphatase 1 regulatory subunit 12B)
- PRAF2 (PRA1 domain family member 2)
- PRPF18 (pre-mRNA processing factor 18)
- PTK2B (protein tyrosine kinase 2 beta)
- PTMA (prothymosin alpha)
- RAD50 (RAD50 double strand break repair protein)
- RARB (retinoic acid receptor beta)
- RBFOX1 (RNA binding fox-1 homolog 1)
- RFPL2 (ret finger protein like 2)
- RFX1 (regulatory factor X1)
- SIGLEC8 (sialic acid binding Ig like lectin 8)
- SNX3 (sorting nexin 3)
- ST3GAL6 (ST3 beta-galactoside alpha-2,3-sialyltransferase 6)
- TAF4 (TATA-box binding protein associated factor 4)
- TFPI (tissue factor pathway inhibitor)
- UBE2C (ubiquitin conjugating enzyme E2 C)
- UCP3 (uncoupling protein 3)
- UTP14A (UTP14A small subunit processome component)
- ZNF586 (zinc finger protein 586)

Down-regulated or lower (46):
- ALOX5AP (arachidonate 5-lipoxygenase activating protein)
- ARID5B (AT-rich interaction domain 5B)
- ARL1 (ARF like GTPase 1)
- ATP6V0E1 (ATPase H+ transporting V0 subunit e1)
- ATP6V1D (ATPase H+ transporting V1 subunit D)
- BCAT1 (branched chain amino acid transaminase 1)
- CAPN1 (calpain 1)
- CD1E (CD1e molecule)
- CDK10 (cyclin dependent kinase 10)
- CGREF1 (cell growth regulator with EF-hand domain 1)
- CNDP2 (carnosine dipeptidase 2)
- CPS1 (carbamoyl-phosphate synthase 1)
- CRHR2 (corticotropin releasing hormone receptor 2)
- CTNND1 (catenin delta 1)
- CUL4B (cullin 4B)
- DCAF16 (DDB1 and CUL4 associated factor 16)
- DDX3X (DEAD-box helicase 3 X-linked)
- DENR (density regulated re-initiation and release factor)
- DHRS2 (dehydrogenase/reductase 2)
- DLGAP1 (DLG associated protein 1)
- ECEL1 (endothelin converting enzyme like 1)
- EGFR (epidermal growth factor receptor)
- ESRP2 (epithelial splicing regulatory protein 2)
- EVA1B (eva-1 homolog B)
- EXOC2 (exocyst complex component 2)
- FAM20B (FAM20B glycosaminoglycan xylosylkinase)
- FCGBP (Fc gamma binding protein)
- FDPS (farnesyl diphosphate synthase)
- GAB2 (GRB2 associated binding protein 2)
- GALE (UDP-galactose-4-epimerase)
- GNPAT (glyceronephosphate O-acyltransferase)
- HDLBP (high density lipoprotein binding protein)
- HPCAL4 (hippocalcin like 4)
- HPRT1 (hypoxanthine phosphoribosyltransferase 1)
- HTR5A (5-hydroxytryptamine receptor 5A)
- MAPKAPK2 (MAPK activated protein kinase 2)
- NIBAN1 (niban apoptosis regulator 1)
- PIN1 (peptidylprolyl cis/trans isomerase, NIMA-interacting 1)
- RASGRF1 (Ras protein specific guanine nucleotide releasing factor 1)
- RECK (reversion inducing cysteine rich protein with kazal motifs)
- SKP1 (S-phase kinase associated protein 1)
- SNX11 (sorting nexin 11)
- STAT5B (signal transducer and activator of transcription 5B)
- TOR1A (torsin family 1 member A)
- TP53BP1 (tumor protein p53 binding protein 1)
- TSPAN3 (tetraspanin 3)
